Organism: Homo sapiens
Source: Enrichr library LINCS L1000 Chem Pert
Set type: genes differentially expressed after treatment with a drug or compound
Resource: https://clue.io/

Up-regulated or higher (207):
ABCA8, ABCC3, ABLIM1, ACTG2, ADGRF5, ADGRG2, ADH1B, ADIRF, AGT, AHNAK2, AKR1B10, AKR1C1, AKR1C2, AKR1C3, ALDOB, ALDOC, AOX1, AREG, ARHGAP29, ASS1, ATF3, ATP1A1, ATP1B1, BAG2, BBOX1,
BHLHE40, BST2, BTG1, BTG2, BZW2, C3, C7, CAV2, CCN1, CCNA1, CD24, CD55, CDC42, CDKN1A, CDKN1C, CEBPA, CHGB, CHMP1B, CHMP2A, CITED2, CLEC3B, CLU, COL1A1, CORO1A, CREG1,
CRISPLD2, CYB5R1, CYP51A1, DCN, DHCR7, DNAJB1, DNAJB4, DNAJB9, DNAJC1, DNAJC6, DUSP1, DUSP10, DUSP5, EFNB2, ELL2, ELOB, ENPP4, EPHX1, EZR, F2RL1, FABP4, FADS1, FADS3, FLRT2, FLRT3,
FN1, FOLR1, FOXO4, G0S2, GADD45B, GALNT10, GATA6, GATM, GLRX, GPX3, GSTA1, GSTA4, H1-2, H2AC6, H2BC12, H2BC12L, H2BC5, H4C8, HMGCS1, HMOX1, HOOK2, HSD17B8, HSPA12A, HSPB8, ID3,
IDI1, IFI6, IFIT1, IL6ST, INSIG1, ISG15, JUNB, KCNK3, KDM5A, KLF6, KLHL24, L1CAM, LBH, LDLR, LGALS4, LGMN, LGR4, LIPA, LPIN1, MAF, MALL, MAN1A1, MAN2B1, MAOB, MAP1B,
ME1, ME2, MGP, MGST3, MIR22HG, MMD, MMP1, MSMO1, MVP, MYO10, MYO1B, NDRG1, NEAT1, NFIL3, NHERF1, NME7, NOSIP, NPC1, OPHN1, ORMDL2, PALLD, PAPSS2, PBXIP1, PCDH9, PDK4,
PDZD2, PEG10, PFKFB3, PHYH, PIK3R1, PLA2G2A, PLAAT3, PLK2, POLD4, POLG2, POR, PRDX2, PRKAG2, PRKAR2B, PRSS3, PTGIS, RBKS, RBP1, REEP1, RGS2, RHOB, RHOBTB3, RHOV, RIOK3, RRAD,
RRAS, SAT1, SCD, SCG2, SEMA3A, SHC1, SKIC2, SLC24A3, SPAG4, SPON1, SPTBN1, SQSTM1, SRSF6, SSR3, SST, SULT1C2, TAC1, TGFBR2, THBD, TM7SF2, TNIK, TPD52L1, TSPAN13, TST, TUBA4A,
TUBB2A, TUBB2B, UCHL1, VAT1, WFS1, XK, ZFP36

Down-regulated or lower (146):
ACAT2, ACTN1, ADI1, APOBEC3B, BACE2, BCHE, BCL11A, BIRC5, BRCA1, C2CD5, CCNA2, CCNB2, CCNE2, CD200, CDC25A, CDK1, CDK2, CDK2AP1, CENPU, CHEK1, COL4A1, COL4A2, COL5A2, COL6A1, COL6A2,
COL9A3, CRELD2, CTSK, DCK, DDX3Y, DEK, DENND1B, DNAJC9, DTL, DUT, EIF1AY, ERBB3, FANCL, FARP1, FBN2, FOSL1, FOXM1, FST, FSTL1, FXYD3, FZD10, GABRP, GALNT12, GGH, GSAP,
HDGFL3, HINT1, HLA-DQA1, HLA-DQB1, HMG20B, HMGA2, HMGB2, HOXA10, HOXB2, HSD17B11, HSPD1, IFI16, IFITM2, IFITM3, IGFBP7, IGL, JADE2, JCHAIN, KIF11, KIF20A, KIF23, KLK10, KLK11, KRT14, KRT17,
KRT5, LEF1, LTF, MAD2L1, MAFF, MCM3, MCM5, MDFIC, MELK, MICALL1, MLLT11, MMP9, MOK, MUC16, MUC5B, NDC80, NETO2, NID1, NREP, NSMAF, PBK, PCLAF, PCNA, PDIA6, PIP,
PLK1, PLXNA1, POLE2, PPIB, PRC1, PRNP, PSMB8, PSRC1, QKI, RAD51, RAD51AP1, RCN1, RNF144A, RPS4Y1, RRAS2, RRM2, SCRN1, SCUBE2, SERPINH1, SHCBP1, SLC16A1, SLC5A3, SMC2, SMCHD1, SNX10,
SORBS3, SPARC, SPRY2, SRSF7, STMN1, TEAD4, TFF3, TGFB1I1, TLCD3A, TMF1, TNS3, TOP2A, TSPAN4, TSPAN6, TWF1, TYMS, VGLL4, ZEB1, ZFP36L2, ZNF512B, ZWINT

Gene list: LJP008 A375 24H-pracinostat-3.33
